Gene list: Diazepam-710 mg/kg in CMC-Rat-Kidney-1d
Species: Rattus norvegicus
Database: Enrichr library DrugMatrix
Set type: genes differentially expressed in rat or human cells and tissues after a compound
Resource: https://ntp.niehs.nih.gov/drugmatrix/

Up-regulated or higher (288):
Hibadh, Vps29, Nme2, Psma1, Son, Rrp7a, Araf, Prlr, Rere, Slc49a4, Rnf10, Ddx6, Herpud1, Akr7a3, Cxxc5, Uhrf2, Slco1a1, Nit1, Sdcbp, Slc38a3, Timm10, Uqcrc2, Perp, Bdh2, Plpp3,
Atp5mc3, Gapvd1, Gda, Srxn1, Plpbp, Rbbp7, Ndufb8, Prpsap2, Ndufs7, RGD1564906, LOC100125365, Rbm39, Eci3, Apoc1, Mrps11, Slc3a1, Tns1, Tmem147, Fyttd1, Cpne3, Glul, Ndufb11, Arpc1a, Thada, Slc25a10,
Ehhadh, Eml2, Dab2ip, Srsf5, Tsc22d4, Rmdn3, Cryz, C18h18orf32, Mrps33, Cstb, Ak4, Pbld1, Pck1, Mmp2, Comt, Mrps9, Gclm, LOC686139, Kmt5a, Mrps5, LOC103690178, Barhl1, Dstn, Adi1, Pyroxd2,
Echs1, Ddx24, Cul3, C13h1orf116, Tmlhe, Clp1, Nat8f3, Alas2, RT1-Da, Brd2, Dcn, Hspe1, Hspa4, Ugdh, Pdcd6, Slc22a18, Gsta2, Gal, Tnfrsf12a, Bckdhb, Selenow, Tmem50b, Cp, Cnot8, Atad1,
Eps8, Btf3, Abhd14b, Maf1, Fcf1, Etf1, Ipmk, Atp5f1c, Nr2f2, Tmem205, Acaa2, Fth1, Plekhb2, Igfbp3, Slc27a2, Ing4, Swi5, Ltbp4, Ppp2r1b, Wdfy1, Srrm2, Lyplal1, Akr1a1, Pdia3, Mgst1,
Eif3a, Atp6v0b, Mrpl43, Ube2b, Slco1a8, Ctsd, St3gal6, Acat1, Hectd1, Larp4b, Pacsin2, Mtarc2, Hrg, Vps51, Hspa5, Ndufa3, Fchsd2, Stx7, Slc7a12, Eef1b2, Gclc, Selenof, Epcam, Cd48, Pabir1,
Coprs, Cyp4a8, Gstm1, Gsta3, Erlin1, Sult1e1, Stmp1, Il33, Eif2s2, LOC120102456, Dst, Manba, Ubl3, Tcf4, Nit2, Selenop, Gbe1, Mrps35, Zfand6, Mrpl15, Sdhd, B3GNT1, Lamp2, Spred2, UGT1A6, Kmo,
Mrpl30, Magt1, Ephx1, Tmem256, Gstp1, Palm2akap2, Bgn, Ndrg1, Zbtb7a, Cndp1, Hadh, HIAT1, Ces1c, Mrpl41, Ppcs, Alb, Napa, Acaa1b, Cpq, Chtopl1, Dpp4, Klf9, Sc5d, Glod5, Smim14,
Rab6a, Rab11b, Rbpms2, Cyp2e1, Gpx2, Ldha, Hsbp1, RGD1561117, Nedd4, Tff3, Phb2, Osgin1, Trappc1, Mrps23, Sox18, Retsat, Plau, Rapgef5, Gnptg, Rpl6, Kgd4, Prph, Slc4a4, Col4a5, Cpt1a,
Txn1, Glyatl2, Hmgn1, Sypl1, Mrps12, Cisd1, Me1, Gdi2, Rarres2, Prdx1, Abcc4, Msmo1, Rpp14, Dynll2, Acsm2, Tmcc2, Calml4, Ldhb, Dcxr, Slc6a18, Ftcd, Pfdn5, Ak3, Slc17a5, Ca2,
Cth, Afg3l2, Pgap6, Tsen34, Eif2s1, Bud31, Cox7b, Puf60, Bzw1, Rad23b, Hspa8, Agtrap, Pcbp1, Camk2n1, Dram2, Atp5pb, Vmp1, Rnf5, Gc, Sostdc1, Tsku, Arl6ip5, Id1, Cyp2c6, Dusp2,
Pum2, Hcfc1r1, Rps3a, Sec11a, Ybx3, Upb1, Sptbn1, Cryab, Pgrmc1, Tmt1a, Nid2, Mif

Down-regulated or lower (312):
Aadat, Abcb10, Abhd17c, Acadm, Acadvl, Acly, Acsl4, Adamts1, Adss2, Agxt2, Ahcy, Aif1, Alcam, Aldh6a1, Amfr, Ankrd13c, Anp32e, Anpep, Ap2m1, Apcs, Arf4, Arhgdib, Arl2bp, Atp5f1a, Atp5f1d,
Atp5mc1, Atp5mc2, Atp6v0e2, Atp6v1a, Bach1, Bkgd, Bmal1, Bpgm, Bpnt1, Bri3, Bsg, Btbd2, C5h1orf210, C7h8orf82, Calb1, Calm2, Calm3, Ccn2, Cd74, Cdc42, Cdh1, Cfl1, Chchd3, Cltrn, Cnn3,
Commd9, Cope, Cops4, Copz1, Coq8b, Cotl1, Cox10, Cox5a, Crtap, Crym, Ctsh, Cux1-ps1, Cwc27, Cx3cl1, Cxcl12, Cxcl16, Cycs, Dao, Dars1, Dctpp1, Ddc, Defb1, Dgkg, Dio1, Dnpep,
Dock8, Dpp7, Dus1l, Dusp3, Dusp7, Dync1li2, Echdc2, Eif3h, Eif4g2, Ephx2, Erp29, Esd, Espn, Etfb, Etnk1, Ezr, Faap24, Fahd1, Fahd2a, Fam120a, Fbp1, Flna, Fmo1, Folr1, Fxyd2,
Gabarap, Galnt11, Galnt2, Gatm, Golga7, Gpx3, Grhpr, Gsap, Gstt3, Gucy1b2, H1f0, Haao, Hacl1, Hao2, Hexa, Hmga2, Hmgb1, Hnrnpk, Hsd11b2, Htra1, Iah1, Ibsp, Igfbp5, Ip6k1, Itgb1,
Itm2c, Ivd, Kcna2, Kdelr2, Kifc1, Klc1, Klc4, Pnp, Krt7, Lactb2, Lage3, Lamtor4, Lcp1, Lgals3bp, LOC685548, LOC690109, Luc7l2, Lypla1, Lyz2, Lzts2, Maged2, Map2k5, Map4k3, Marchf6, Mavs,
Mbd3, Mdh1, Med25, Mesd, Mgat4b, Mpc1, Mpdu1, Mrfap1, Msrb1, Myh9, Ncbp1, Ndufb7, Ndufs2, Ndufs6, Ndufv2, Nedd8, Nek7, Nek9, Nfe2l2, Nherf1, Ninj1, Nipsnap1, Nlgn2, Nnt, Npc2,
Nrep, Nudt16l1, Numb, Odc1, Ola1, Osbpl9, Ostf1, Pacc1, Pah, Papss1, Park7, Pcolce, Pdcd6ip, Pdia4, Pecr, Pfdn2, Pgam1, Pgk1, Pi4ka, Pitpnb, Plbd2, Plekha1, Pnrc2, Popdc2, Ppfibp1,
Ppp1cc, Ppp1r18, Prdx2, Prelid1, Prkd3, Prkra, Proc, Prodh2, Prss8, Psma2, Psmb3, Psmb4, Psmd2, Psph, PTHR1, Pts, Pttg1ip, Pxmp4, Rab11fip3, Rab17, Rab29, Rac1, Rack1, Rbis, Rbp1,
Rdh16, Reck, Ren, Retreg1, Rfk, Rfx7, RGD1561181, Rmnd5a, Rnh1, Rpl10, Rpl21, Rpl29, Rpl32, Rpl35a, Rpl39, Rps17, Rps19, Rps20, Rps6, Rrp1, Sdhb, Sephs1, Serf2, Sesn1, Sfpq,
Shmt2, Slc22a1, Slc22a2, Slc25a3, Slc25a30, Slc25a4, Slc37a4, Slc6a8, Smad5, Smpd1, Snx6, Sod1, Sparc, Stmn1, Stt3b, Sub1, Suclg1, Sult1c2a, Sult2a2, Sumo3, Tacr1, Tagln2, Tbca, Tceal9, Tcp1,
Terf2, Tgm2, Tgoln2, Thnsl2, Timm13, Tle5, Tln1, Tmed2, Tmed9, Tmem223, Tmem50a, Tmem51, Tor1a, Tpcn1, Tpt1, Trap1, Trappc6a, Trim35, Trir, Tst, Txnip, Ubqln4, Umod, Uqcrh, Urod,
Vamp2, Vdac2, Vwf, Washc5, Wdr1, Wdr11, Wdr13, Wsb2, Xpo7, Ybx1, Zfp36l1, Zfp638
